BE-24-LQ28_0.1uM
Homo sapiens, Harmonizome dataset NIBR DRUG-seq U2OS MoA Box Gene Expression Profiles

Dose=0.1uM (Novartis)

Set type: drug perturbation
Association: gene-drug perturbation associations by differential expression of gene following drug perturbation
Measurement: gene expression by RNA-seq

Increased expression (14):
- PPDPF (pancreatic progenitor cell differentiation and proliferation factor)
- RHOG (ras homolog family member G)
- RPL31 (ribosomal protein L31)
- PHPT1 (phosphohistidine phosphatase 1)
- MYL2 (myosin light chain 2)
- PITX1 (paired like homeodomain 1)
- TNNT1 (troponin T1, slow skeletal type)
- PHLDB1 (pleckstrin homology like domain family B member 1)
- PHACTR1 (phosphatase and actin regulator 1)
- COPZ1 (coat protein complex I subunit zeta 1)
- ARHGEF25 (Rho guanine nucleotide exchange factor 25)
- DEPP1 (DEPP autophagy regulator 1)
- PGP (phosphoglycolate phosphatase)
- CDC20 (cell division cycle 20)

Decreased expression (3):
- B9D2 (B9 domain containing 2)
- JPT1 (Jupiter microtubule associated homolog 1)
- RALA (RAS like proto-oncogene A)
